# Vinyl-Acetate

Organism: Homo sapiens
Source: Enrichr library LINCS L1000 Chem Pert Consensus Sigs
Set type: genes differentially expressed after treatment with a drug or compound
Resource: https://maayanlab.cloud/sigcom-lincs/#/Download

Up-regulated or higher (249):
ADGRL2, MAPK6, AQP4, CANT1, CLDN8, ID4, SOSTDC1, CDH1, C1QA, GPR37, EFNB3, GAP43, PAK1, CXADR, CCNA2, ELF5, GOLT1B, SETBP1, SCG5, PDCD4, HAPLN1, MED28, GAS1, JAM2, GRIA1,
PMP2, SERPINA3, RPL39L, MARCKS, SCRG1, FKBP1B, MT1X, CEP55, LAMP5, BUB1, CDC42, PYROXD1, FAM107A, CDC42EP4, SLC1A3, ARPC5L, MPZL2, VBP1, CDC42EP3, DIRAS3, MATN2, PTTG1, RBP1, TNIK, SPINK1,
RPS5, CYBRD1, CCNF, PDCD10, DDX21, TRIM14, LMO3, GPRC5B, LAGE3, MAFB, STAP2, S100B, SPARCL1, ATAD2, HOPX, DEPDC1, MTUS1, NSG1, ABCC5, RAP1GDS1, DMD, ARPC4, TRPS1, OXTR, AKR1C3,
CD320, EXOC5, RPRD1A, JCHAIN, UTRN, C2CD5, SCG2, PRNP, SCAMP1, GALNT3, RESF1, GATM, XPO7, CA2, PTGDS, MALL, CLU, NLGN4X, GPC3, VWF, KRT7, FZD6, MT1E, BRD3OS, NCOA4,
GTF2I, FABP7, FCGBP, NR1H2, BHLHE41, GGTLC1, TAF9B, CANX, DHDDS, PTN, TNS3, COLGALT2, TSPAN13, C1QB, SLPI, MGP, HOMER1, TOR1A, ACKR1, KCNJ16, CPD, PRDX6, POSTN, SGCE, GABRP,
SINHCAF, ERGIC2, PODXL, NDUFB5, EGR2, MYH11, MRTFB, ERAP2, IFNGR1, GPM6B, ENPP2, CEBPA, TIMM9, ARHGDIB, GPM6A, SCD5, ANOS1, SRPX, TACC3, DNAJA3, AK4, LRRC17, PGC, CACNA2D3, MED21,
LY86, MAMLD1, LRRN3, TGFBR2, CDS1, RAB33A, DPP4, NEFM, LPL, TNNT1, ARPC5, FKBP5, AQP1, HSPA13, TMT1A, CITED1, PLK1, BCAT1, CD53, LYN, WWTR1, MT1G, TXNDC9, CCDC91, AP2B1,
CX3CL1, SFRP1, ADRB2, PSAT1, CTSV, GFAP, HMMR, CSTA, LMO2, PCP4, SLITRK5, DCPH1, CNOT7, GJA1, DIPK1A, TENT5A, PTPRZ1, PDE4B, GLIPR1, BEX1, IGFBP6, MAN2A1, FOLR1, FZD3, DNM1L,
APOA1, LDHB, SCYL2, PTX3, FOXM1, MT1HL1, PUF60, GPNMB, CAND1, HLA-DRA, LUM, DYNLT1, ITGB1BP1, CD93, DENND1B, TBL1XR1, TLE4, CALB1, KRT14, ARHGEF3, MT1H, HIGD1A, SHQ1, STOM, SELENOP,
CLIC3, ADAT1, HACD2, HEY1, TCTN2, NEDD9, ST3GAL5, CRK, EPHA3, DYRK4, CPVL, ETNK1, LTF, LGALS3, GGT1, PBK, PRDX4, AKAP7, TNFSF10, ZNF200, CHI3L1, MT1F, PLEKHM1, PLXNA2

Down-regulated or lower (240):
MTCL1, PLEK2, PAPSS2, VCAN, MBNL2, ALDH3A2, NPIPB3, TIE1, CUX1, CD8A, TGFBI, CES2, TRAF5, IRS2, MICB, HMGCS1, DVL3, TMEM140, MMP19, BCL2, DMTF1, HP, GLS, C5AR1, NR3C1,
TM7SF2, SDF2L1, DDAH1, TCF7, NFAT5, FUS, CEACAM6, SMTN, SLC25A13, GTF2IRD1, SPRY2, BHMT2, HOXA10, CSAD, TLR4, ZSWIM8, COCH, CNN3, LRRC15, ACP6, ANXA6, GAL, NPTX2, CTSA, FAM171A1,
UCKL1, ZAP70, MCAM, HSD17B11, RRAGD, CTSK, CLC, RARRES2, FADS1, PPP1R15A, EFHD1, MFSD12, OAS1, STEAP1, IFIH1, RNF167, COG7, TBXA2R, SDHA, HMG20B, PHYH, MLPH, MX1, SERPINB1, SPG11,
PMEPA1, C2CD2, ACSL5, SPG7, LOXL2, FCGR3B, TNFRSF21, IGFBP5, ATF4, COMP, TGM2, SCAF4, BTG1, DUSP5, IRF7, NID2, ZNF586, PLAAT3, IFI6, CLDN7, RUFY2, P4HA1, RARRES1, MICALL2, ITGA8,
ALDH2, PFKL, S100P, ITGA4, HLA-DQA1, NRP1, HOXB7, HMGA1, RBCK1, AEBP1, TIMP1, MEF2C, PCK1, MTA1, CYP1A1, BCL2A1, IFIT1, IKBKE, CD40, NTM, LSS, SLC25A1, REPIN1, NCKAP1L, PCCA,
GATAD1, WIPI1, CXCL8, RAB20, SRSF11, ACP5, TPBG, ADA, KRT19, THBS2, MYB, GSTT1, SCUBE2, MCOLN1, MRPS16, HERC6, MMP11, LCK, STK38, SMURF2, DIP2C, SH3BP4, CEACAM5, SORD, TMC5,
ALDH1A3, TNFAIP3, FOXN3, MED13L, NQO2, AMPD3, EREG, ZNF160, ACADVL, NFE2L3, RELB, QPCT, ADGRE5, SLC16A6, NPRL2, CYP1B1, NPIPA1, FAM234B, PIEZO1, AOX1, PDE8A, IL11, GSE1, USP18, RCBTB2,
FADS2, LGR5, WDTC1, HDGFL3, INSIG1, MMP9, RHOB, RCBTB1, FCGRT, INHBA, HOXC10, TFF3, TNFAIP2, CBFA2T3, DMXL2, ST6GALNAC2, CD1B, TCEAL9, POLR2J, FXYD2, TFPI2, TRIB3, GTF2H4, GRB10, SLC17A9,
CXCL1, COL6A2, VNN1, CXCL5, REG1A, PRSS21, AQP9, COL10A1, PKD2, TOX3, FOS, BIK, TFF1, CCL20, TRAPPC3, COL6A1, PLAU, CYP26B1, LXN, AXL, DUSP1, PPP2R5E, CHMP4A, AGO3, IARS2,
MUC5B, PROCR, TBX3, COL11A1, ALDH6A1, G0S2, MAPK13, CD9, PALLD, KDELR3, SRRM2, ACAT2, SSBP2, ISG15, CHST15
